Set: Mir-483 Overexpression Pulmonary Arterial GSE146774 1
Species: Homo sapiens
Database: Enrichr library RNAseq Automatic GEO Signatures Human
Study: GSE146774
Set type: genes differentially expressed between conditions of a GEO RNA-seq study

Up-regulated or higher (250):
GIMAP5, RPL13P12, C11orf96, MST1R, TSC22D3, IL33R, NOLC1, CFB, GIPC3, CIMAP1B, CADM3, TNFAIP2, KLF4, CARINH, SLC7A2, NYAP1, STAP2, HES7, B4GALNT4, NEURL3, DASS-161H22.6, B4GALT1, ADAM23, LOXL1, ADCY4,
KCNN4, SRGAP2B, PLEKHA4, CCL20, THOC3, CEBPD, SULF1, IGFBP6, FUT8, SOCS3, HLA-C, CSAG3, GPR162, TNFRSF6B, NRN1, VCAM1, CLDN7, CHST14, ZNF467, C1S, LRRC32, LRRC1, ATP6V1G2-DDX39B, KIAA1755, H1-0,
NPR2, BMS1P10, PMAIP1, DHRS9, MKNK2, SYTL3, IL1R1, IDO1, UNC93B1, ANGPTL4, SRPX2, C4B_2, PWP2, ISG15, HLA-A, OASL, EPB41L3, FXYD6, LPCAT4, RP11-577H5.5, CLIC3, PLA1A, C3, CDA, C16orf86,
GOLGA8B, HSPA12B, LHX6, SULT1E1, IL18R1, ID1, TNFSF13B, HLA-K, MGP, CACNA1I, LINGO1, EXOC3L1, LGALS3BP, FOXF1, RP11-958N24.2, ASPHD2, SORD2P, MT1L, IL7R, ERAP2, FBXO2, NTSR1, TXNIP, GNGT2, CCL5,
CD9, CX3CL1, CACNG6, RASSF4, ACTA2, IFIT2, GRB14, BATF3, SLCO2A1, NACAD, IGF2, SDC4, SULT1B1, IFI30, CXCL1, NPR1, PITX1, RHOB, ADAP1, HCG4, GBP5, GANAB, LTB, RGS19, TMEM54,
HAPLN3, C1RL, COXFA4L3, THBD, MESD, TBX3, RASGRP2, TNFAIP6, IL4I1, SHOX2, MYCBPAP, LAMC2, HAS2, NCF2, STUM, LY6E, CBLN3, SQOR, C1R, CSF3, GATD3, CXCL6, NR2F1, NYNRIN, SEMA3F,
PTCHD4, SYT15, EBI3, GALNT15, AC092651.1, SOD2, MPZL2, PDLIM1, UBA7, SECTM1, GBP2, GIMAP4, COL25A1, CXCL10, OGFR, CXCL2, CDCP1, PI4KAP1, ACKR1, CPLX1, GGT5, OR2I1, NLGN2, APOD, CCL14,
CLEC14A, H2AC18, TSLP, ABI3, CCL3, SLC25A37, TTC39A, CCDC85C, PRPH, LAMB3, DUSP23, HES4, ANGPTL2, HEXD, IFNB1, CA8, SLCO4A1, GIMAP1, ITGB4, TLR2, PDE2A, PTK2B, ZNF702P, TYMP, ARL4D,
PLPP1, CFH, XXBAC-BCX105D18.9, PELI1, CDK14, CD68, IRAK3, KCNJ12, UBD, HLA-B, MMP17, SLC2A3, HIF3A, PLAAT4, CAND2, SELENBP1, CRISPLD1, KANK3, AMTN, EBF4, LGMN, PALLD, TBC1D3K, CPNE1, TENM3,
FGL2, TBX1, COL1A1, EPN3, HSH2D, WHRN, RAB34, RP11-17M15.2, HCG4B, GIMAP1-GIMAP5, PCOLCE2, RGPD1, OSBPL5, HOXA5, PTGFRN, TNFAIP3, TMEM229B, HLA-F, CH25H, C1QTNF1, PSTPIP2, SIRAL2, CLSTN3, TPM4, PNMA8A

Down-regulated or lower (250):
RNF5, NUPR1, TMEM150C, CHRNA1, SPNS2, C1DP1, MGMT, SRXN1, RP11-561B11.2, PGD, RAP1GAP2, CD34, ZNG1E, MMAB, GOLGA8O, ZSCAN31, TBC1D3E, CCND1, PTRHD1, PRKAR2A, LSS, C6orf141, FASN, ZFY, SLC12A2,
SGIP1, FADS2, CORO2B, BMP4, MEST, INSIG1, SH2D5, PSAT1, SCD, RBM3, ADRA2A, PRICKLE1, PNPLA3, EGR1, DDX3Y, APCDD1L, MEGF9, CORO7-PAM16, SUSD5, EPHX4, DHCR7, GATA4, ZNF703, TXNRD1, ANAPC15,
CLCN3, FER1L6, AKR1C1, CYTL1, N4BP3, RRAGC, MTA2, TYRP1, FURIN, PCDH9, PDGFB, E2F7, PLA2G3, CSGALNACT1, TBC1D3F, SQLE, MDGA1, ADIPOR1, M6PR, STK32B, UCHL1, UTY, ENPP4, SLC7A5, AC011043.1,
HAND2, ZNF117, TXLNGY, PALD1, SOWAHC, ADGRF5, HSPA8, CRMP1, CTNS, LYPD1, ITGA11, CPA3, NAMPTP1, TP53I11, RRP7A, RRS1, ASH2L, FDFT1, DOK5, ACAT2, PSG4, MMP1, TMEM170B, AKR1C3, XXBAC-BPG32J3.22,
USP9Y, FAM124B, HNRNPAB, SNCB, TACSTD2, APBA1, KDM5D, DDIT4L, SERPINE2, KCNAB1, MYEOV, STX3, EPDR1, AL135787.1, RP11-673E1.3, KITLG, HERPUD1, CBLN2, CLDN11, MAPKAPK2, GM2A, TM4SF18, FRAS1, ASAH1, PLCB2,
ZNRF2P1, MME, KMT5A, RFLNB, MAPK3, LYVE1, IRX3, SLC2A6, MT-ATP8, ARL4C, TUBB3, KRT19, VIPR1, ITGBL1, DACT3, KIAA1217, FLRT2, NIBAN1, RP11-574E24.3, EI24, API5, ELAPOR2, NPPA, INHBB, SMARCD1,
DNLZ, CHORDC1, GSTM1, VASH1, STC1, LIMCH1, ATP8B1, BASP1, ZFP57, HSPA1B, ENOX1, SULF2, MRTO4, MVK, PLEKHB2, MSMO1, EMC10, CMTM7, SCARB1, CXADR, INA, HMGCS1, TMEM154, NID2, IRX5,
IDI1, SALL3, HNRNPA0, FBXL13, MVD, WNT9A, BLCAP, GMFB, APLN, HSPA1A, DHCR24, ARHGDIA, HERC2P3, SNCAIP, LANCL2, TLCD3A, FOSB, PCYT2, TMC8, HSPA6, SORBS1, CYB561A3, HRH2, SLC36A1, CREG1,
LGR4, IL1A, AKR1C2, DNAJB1, CCN3, HSD17B14, NRG1, ANTXR1, AMPD3, TSPAN15, PTPRR, CRACD, CAMK2B, CELSR1, C2CD4B, PLPP7, MYO1B, PDPK2P, GATA3, ALDH1A2, TRIM16L, XIRP2, OSBPL10, EIF3C, CREBL2,
EMCN, SPTBN5, RP11-456N14.6, AJUBA, HDAC9, ADAMTS12, TEX261, TWIST1, LAPTM5, RPS4Y1, ST3GAL5, MPP4, PRKY, TNFSF12-TNFSF13, PRR29, WTAPP1, MAB21L2, CYYR1, PCDHAC2, SAMD5, EIF1AY, LRP8, FEN1, FBN2, NRROS
